CDK10
Homo sapiens, Harmonizome dataset CM4AI KOLF21J CRISPRi Gene Perturbation Atlas

cyclin-dependent kinase 10. The protein encoded by this gene belongs to the CDK subfamily of the Ser/Thr protein kinase family. The CDK subfamily members are highly similar to the gene products of S. cerevisiae cdc28, and S. pombe cdc2, and are known to be essential for cell cycle progression. This kinase has been shown to play a role in cellular proliferation and its function is limited to cell cycle G2-M phase. Multiple transcript variants encoding different isoforms have been found for this gene. [provided by RefSeq, May 2009] (NCBI Entrez Gene Database, 8558)

Set type: gene perturbation
Association: gene-gene perturbation associations by differential expression of gene A following perturbation of gene B
Measurement: gene expression by RNA-seq

Increased expression (273):
PTPRB, CD19, SPAM1, NCMAP, PGAM2, CD160, GLUD2, CELA3B, OSGIN1, NCF1, IQCC, OR10A2, OSBPL7, ALOX15, SACK1A, SCG2, PTPRC, IZUMO4, DNAI1, KLK1, ARHGDIG, P2RY6, OVGP1, XPNPEP2, ZACN,
TNFRSF13B, SLC6A2, COLEC10, PAX2, SLC15A5, FAM90A1, FAM229A, FAM89A, GPR101, B3GNT8, ACOT12, CLEC14A, AIRE, SPHK1, MYL3, MYL7, OIT3, ITIH2, LCN15, NALCN, ABCG4, ADAM33, MANSC4, ASB14, NUGGC,
PECAM1, C11orf86, TRIM72, TNFAIP3, CA3, ADAMTSL2, SFTPB, SFTPD, ATAD3C, TLE6, CATSPERT, NFIX, GBP3, CLDN16, CCER2, GPR34, MYH2, VN1R1, HTRA3, SEMA4F, MLN, APOBEC3G, ZSCAN31, PNMA8B, GGTA1,
SMIM41, PGCKA1, LY6S, IRF2-DT, C17orf113, H3C13, MARCHF9, TAFA3, SPATA46, SPACA9, CCN5, CCN6, VEGFD, ASB9, ZNF442, ZNF441, IL5, KCNAB1, HAPLN2, CXCL14, HOXC4, NR1I3, PTP4A1, IL31RA, TNFRSF19,
TEX101, IRF5, CLDN2, TLR7, MIA, HSPB6, TSPAN8, KCND1, MROH5, LGSN, LRRC73, SAMD10, PTH, MPPED1, VCX3A, C6orf118, ARHGEF33, RNF113B, TMIE, IL23R, PAG1, PSMD8, EFCAB8, DQX1, MAMDC4,
AQP3, MAP3K19, JSRP1, HUS1B, GABRR3, DRD2, CSRNP1, LMOD2, DYDC1, DNAH12, EDN1, CPZ, SPAG11B, DYTN, DCAF12L2, MORC1, APOB, GFI1B, SEMG1, MRLN, RGS11, CLEC4D, SLC13A2, TAT, VWA3B,
TEKT2, CSDC2, TYR, NAT2, GLIPR1, PLA2G2A, KCNA2, PCDHAC1, LAMB4, CNR2, C10orf105, DRC1, BTG2, LYPD3, HSD11B1, SLC22A31, SLC25A2, ANKS4B, ZCCHC18, KLK4, SPEF1, MESP1, ZGLP1, SMIM17, GDPD4,
SIGLEC15, PRH2, CPXM1, CHST5, OR2H2, C5AR1, GPR171, ABCA13, WAS, PLGLB1, C19orf84, DNAH6, GH1, ADAM29, ADAM21, TGM1, FSTL3, GPBAR1, NAT16, ZNF829, SYTL4, ANKRD7, MYOZ1, ACKR2, VTCN1,
ZC2HC1B, CHTF8, ANKRD62, PRSS53, BOLL, HRC, PITX2, NAP1L5, TMEM150B, MAPK15, IL17B, CD34, PLCL2, C3orf49, SLC2A1, H2BC17, ITGB1BP2, DYNLL2, DEK, CC2D1B, ANKRD39, UBE2A, SENP5, AHSP, TBL1XR1,
IL1A, DNAH3, FAM110C, CHAF1A, ZNF717, CDCA8, HYPK, CPAP, H2AC12, PCDH17, HPDL, SEMA6B, LPCAT1, SLBP, LRFN5, RPS6KA1, ESCO1, DUSP16, XAB2, ZNF239, DCAF13, ID1, SEC23A, PBRM1, SCAMP5,
RAB39A, MBOAT2, OSTF1, CDCA5, TIMM13, ZFYVE16, TMEM109, SLMAP, SH3BGRL, FAM222B, MPHOSPH9, HIRIP3, PLBD2, MCFD2, ZNF213, AP1B1, SP3, MCTS1, PCLO, CDV3, BRWD1, SEC31B, NOP16

Decreased expression (128):
SMCO2, NRTN, PLAGL1, PROKR1, CTF1, IL4I1, GAGE10, SLC14A1, ZNF326, KLHL35, ACOT8, ZSWIM3, CHPF2, TMEM100, LMO2, MACC1, CACNG6, CHD5, NPIPA2, ZNF404, DNAH1, PMFBP1, SIRT4, PADI2, AGPAT3,
COL16A1, VEGFC, RNF25, TIGD6, ILDR2, ABCB5, CD200R1, AHNAK2, RIPOR1, CD27, CDH22, SLC25A35, TTLL13, SELENOP, C1QTNF12, SAXO4, H4C16, JAKMIP1, JAKMIP3, HTR1E, CBX8, HSD17B3, SPARCL1, SLC12A5, CTC1,
GTF2A1L, UBLCP1, ALDH5A1, MTFR2, SLC35F4, ALKBH6, EBLN2, ARC, STX19, ZNF768, FA2H, NUAK1, NOL4, MACROH2A2, ANKRD13B, FANCG, EYA1, SH3PXD2B, ALDH1A3, SIRPA, ZNF658, STAMBP, ZNF281, SPATS2L, DHX34,
FBXL4, L3HYPDH, TMX4, FRMD4B, GP6, MTAP, NECTIN2, ZNF385C, SMIM10L2B, PLPPR1, RABGGTB, PTDSS1, CYP39A1, SOX5, ARHGAP33, DRAM1, LIN28A, ETV4, AGPAT4, KLHL3, SUPT16H, EML5, ARHGAP27, PLPPR2, CA5B,
SALL4, BMPER, GALNT4, AMACR, NTAN1, ZSCAN21, OTUD6B, RBM26, SH2B2, RCC2, WDR37, NFX1, OSBPL6, RORB, ZNF280C, SHLD1, PHACTR2, TPM4, EOLA2, ARHGAP42, SKI, KLHL25, CALM1, TM9SF2, APEX1,
RASA3, TFB2M, L1TD1
